Organism: Homo sapiens
Source: Enrichr library LINCS L1000 Chem Pert
Set type: genes differentially expressed after treatment with a drug or compound
Resource: https://clue.io/

Up-regulated or higher (27):
ACO2, ALDH3B1, ASB4, ASGR2, ATP2A3, ATXN10, BRCA2, CALCRL, CENPS, DNAH9, DOCK9, GHR, HTR5A, IDUA, ITGBL1, ITPR1, KIAA0753, NR4A3, NRXN2, NVL, OR10J1, SOX11, SYK, TANK, TCF12,
TRIM13, XK

Down-regulated or lower (22):
- BCR (BCR activator of RhoGEF and GTPase)
- CCL5 (C-C motif chemokine ligand 5)
- CCNH (cyclin H)
- CPNE6 (copine 6)
- DAXX (death domain associated protein)
- EIF2B3 (eukaryotic translation initiation factor 2B subunit gamma)
- FGA (fibrinogen alpha chain)
- GTF2E2 (general transcription factor IIE subunit 2)
- HTR3A (5-hydroxytryptamine receptor 3A)
- IGHM (immunoglobulin heavy constant mu)
- MTNAP1 (mitochondrial nucleoid associated protein 1)
- NALF2 (NALCN channel auxiliary factor 2)
- OXCT1 (3-oxoacid CoA-transferase 1)
- PDE4DIP (phosphodiesterase 4D interacting protein)
- RECK (reversion inducing cysteine rich protein with kazal motifs)
- SLC19A4P (solute carrier family 19 member 4, pseudogene)
- SMYD3 (SET and MYND domain containing 3)
- UBE3B (ubiquitin protein ligase E3B)
- URI1 (URI1 prefoldin like chaperone)
- ZRSR2 (zinc finger CCCH-type, RNA binding motif and serine/arginine rich 2)
- ZSCAN12 (zinc finger and SCAN domain containing 12)
- ZYX (zyxin)

Set: CPC003 HCC515 24H-mycophenolate mofetil-10.0
